Organism: Homo sapiens
Source: Enrichr library LINCS L1000 Ligand Perturbations
Set type: genes differentially expressed after treatment with a ligand
Resource: https://clue.io/

Up-regulated or higher (149):
PLSCR1, PSMB8, HLA-F, CFB, NCF2, ISG20, TGM2, SP100, CCL5, CD38, IFITM1, IRF9, LGR5, OAS1, PLLP, SP110, HERC6, TNFAIP6, SLC12A2, TRIM14, APOL6, TCEAL2, LXN, TAC1, ARMCX2,
SMS, HLA-E, TNFSF10, PEG10, GMPR, CYP1B1, RSAD2, CCL8, THBS1, EDNRB, PSMB9, HCP5, CCL2, SHFL, THEMIS2, ADGRL2, CASP7, IFIH1, ARMCX1, PLPP3, UCHL1, PLSCR4, OAS2, LIPA, LAP3,
P3H2, ADAR, IFIT2, IFI16, TRIM21, BST2, CD200, PHLDA1, MT1M, TRIM22, PLA2G2A, COCH, EIF2AK2, CPE, AKAP12, ANKRD10, DPYD, IFI6, STAT1, CXCL8, OAS3, VEGFA, IFITM2, ISG15, MMD,
MDK, RTP4, ERAP2, SPOCK1, RARRES1, TAP1, PLOD2, BCAT1, PARP12, JAG1, PHF11, RIGI, MX2, OASL, SPATS2L, NPTX2, STC1, IL6, IFIT1, IFIT5, CELF2, CHL1, UBE2L6, C7, DPP4,
IFIT3, USP18, XAF1, CASP1, IFI27, PTPRN2, IRF7, CXCL5, PTGS2, HERC5, AFF1, IFI44L, CLIC4, WARS1, IFI35, TDRD7, CCND3, TFPI2, CXCL1, NMI, IFI44, GBP1, HLA-C, DUSP6, TCIM,
KLK2, CXCL11, UBQLN2, IL1R1, ZC3HAV1, DDX60, SAMD9, LY6E, DHX58, LGALS3BP, SIGLEC1, FOLH1, ARG2, APBB2, HEBP1, PPP3CA, CAST, CXCL10, CLIC5, NEFH, HOMER2, PCP4, LAMP3, LYPD1

Down-regulated or lower (158):
TFAP2B, ATG3, ATP6V1D, PRKACB, SEMA4C, FOSL1, TWIST1, NOP16, S100P, BIK, SLC26A3, VTCN1, PNN, SLC25A36, NR1H3, SMARCD2, REEP1, NHP2, FASN, KRT14, RPL10, RPS21, ZBTB18, TPSB2, PI3,
DKK1, DDIT4, PIK3C2B, TPSAB1, UGT2B28, KRT7, CDK1, SCGB2A2, SPINK2, ZYX, KCNMA1, MGLL, LTF, STUB1, FAM216A, KLHDC2, PLA2G10, SDC1, SERHL2, GM2A, PTGDS, SERPINB2, CA2, CXCL13, SLC5A6,
SERPINB5, ZNF652, KRT6B, CKS2, STC2, OLFML2A, KRT16, CCT2, BMERB1, ZNF512B, DARS1, KRT4, EGFR, CD99, CBX6, YWHAE, MYC, NCK1, HOPX, ALDH3B2, GPNMB, VCL, GGH, ALDH2, VPS37B,
ALCAM, PDAP1, OXTR, LAGE3, RGS13, CAT, SPARCL1, CD59, KLK7, DRC9, S100A2, RPL37A, SLC2A4RG, KRT17, CLK4, CALD1, SPINK5, LGALS2, NPIPB3, CCDC85B, PLS3, PAF1, S100A7, CTSH, SFTPB,
TIMP3, MICAL2, ADGRG6, RPS11, ADK, S100A9, TFRC, CTSK, HMGCS2, NFKBIB, GABRP, APMAP, SRSF7, ZBTB35, MAP7, DDC, NT5DC2, CPNE3, GSTM3, PBLD, ARFIP2, IL6R, CAMK2N1, G6PD, RASSF2,
ARHGDIB, SMPDL3A, CYP2J2, CCDC92, HPGD, KRT5, MAP4K4, MS4A1, CLTB, TRIP6, DUSP2, SMARCD3, AKR1B10, AKAP9, UGT2B15, IGHD, DCN, CCND1, ERBB2, CAV1, F12, CPS1, S100A8, NDRG2, ALAS1,
PPIC, FOSB, MMP9, FMO5, NPR3, PKIG, CYP26B1, CLIC3

Gene set: IFNA-HS578T
